Organism: Homo sapiens
Source: Harmonizome dataset Tahoe Therapeutics Tahoe 100M Perturbation Atlas
Set type: drug perturbation
Association: gene-drug perturbation associations by differential expression of gene following drug perturbation
Measurement: gene expression by RNA-seq

Increased expression (100):
MAML2 HSP90AA1 AGAP1 NPSR1 FGFR2 ARHGAP32 FTH1 LPP HNRNPA2B1 PLEC MBNL1 ANKRD11 HSP90AB1 EMP1 GMDS MBNL2 CTNNB1 MYH9 ATXN1 EZR KLHL29 GPRC5A SQSTM1 FLNB PPP1R15A
SPTBN1 SLC2A1 APLP2 PDLIM5 EEPD1 FNDC3B INTS6 KRT8 PPP6R3 ANXA2 CDK6 GRB10 TRPS1 PTPRN2 EIF4A2 EHBP1 VCL TAF15 IARS1 LCN2 KRT18 HSPA8 ITGA6 AHR SPTAN1
IFRD1 ANKRD10 TPT1 TNIK YWHAZ CTNNA1 WAC NEDD4L VMP1 KLF5 ZSWIM6 ANXA1 TANC1 IGF2BP2 TRA2A SLMAP EEF2 SLC20A2 RUNX1 ATF7IP2 ARHGAP26 POF1B FBXO11 DENND1A TJP1
AREG FNIP1 NFAT5 CYP3A5 DSPP RPS12 AHNAK PTPRK TSC22D2 FOXO3 C6orf132 TNFRSF10B UBASH3B SREBF2 ANXA3 COBL CCNL1 MPRIP ASAP2 ASPH ERRFI1 AFDN PPP2R2A LUC7L3 DSTN

Decreased expression (100):
- HSPA5 (heat shock protein family A (Hsp70) member 5)
- HSP90B1 (heat shock protein 90 beta family member 1)
- CEACAM5 (CEA cell adhesion molecule 5)
- TMC5 (transmembrane channel like 5)
- GAPDH (glyceraldehyde-3-phosphate dehydrogenase)
- AGR2 (anterior gradient 2, protein disulphide isomerase family member)
- PDIA3 (protein disulfide isomerase family A member 3)
- CEACAM6 (CEA cell adhesion molecule 6)
- IFI27 (interferon alpha inducible protein 27)
- B2M (beta-2-microglobulin)
- RRBP1 (ribosome binding protein 1)
- PPDPF (pancreatic progenitor cell differentiation and proliferation factor)
- LMAN1 (lectin, mannose binding 1)
- PRSS3 (serine protease 3)
- AKAP9 (A-kinase anchoring protein 9)
- EIF1 (eukaryotic translation initiation factor 1)
- WDR45B (WD repeat domain 45B)
- SEL1L (SEL1L adaptor subunit of SYVN1 ubiquitin ligase)
- NSRP1 (nuclear speckle splicing regulatory protein 1)
- S100A9 (S100 calcium binding protein A9)
- SELENOK (selenoprotein K)
- PPIB (peptidylprolyl isomerase B)
- EIF2AK1 (eukaryotic translation initiation factor 2 alpha kinase 1)
- S100A11 (S100 calcium binding protein A11)
- MUC17 (mucin 17, cell surface associated)
- FTL (ferritin light chain)
- PGK1 (phosphoglycerate kinase 1)
- PARP14 (poly(ADP-ribose) polymerase family member 14)
- ARL6IP1 (ARL6 interacting reticulophagy regulator 1)
- TXNIP (thioredoxin interacting protein)
- BPTF (bromodomain PHD finger transcription factor)
- TRAM1 (translocation associated membrane protein 1)
- ITFG1 (integrin alpha FG-GAP repeat containing 1)
- MUC13 (mucin 13, cell surface associated)
- S100A10 (S100 calcium binding protein A10)
- SERPINB1 (serpin family B member 1)
- UBE4A (ubiquitination factor E4A)
- GSTP1 (glutathione S-transferase pi 1)
- TMEM45B (transmembrane protein 45B)
- ERLEC1 (endoplasmic reticulum lectin 1)
- ATM (ATM serine/threonine kinase)
- LOC112694756 (uncharaterized LOC112694756)
- SSR1 (signal sequence receptor subunit 1)
- MGAM2 (maltase-glucoamylase 2 (putative))
- PARP4 (poly(ADP-ribose) polymerase family member 4)
- FNDC3A (fibronectin type III domain containing 3A)
- RPL35A (ribosomal protein L35a)
- TUBB4B (tubulin beta 4B class IVb)
- SERINC3 (serine incorporator 3)
- SPG11 (SPG11 vesicle trafficking associated, spatacsin)
- CALM1 (calmodulin 1)
- TAX1BP1 (Tax1 binding protein 1)
- UFL1 (UFM1 specific ligase 1)
- MANF (mesencephalic astrocyte derived neurotrophic factor)
- CLINT1 (clathrin interactor 1)
- ZC3H12B (zinc finger CCCH-type containing 12B)
- SEC62 (SEC62 preprotein translocation factor)
- CD2AP (CD2 associated protein)
- AP3B1 (adaptor related protein complex 3 subunit beta 1)
- SMIM14 (small integral membrane protein 14)
- SERP1 (stress associated endoplasmic reticulum protein 1)
- ZNF652 (zinc finger protein 652)
- ASTN2 (astrotactin 2)
- TFF2 (trefoil factor 2)
- PLS1 (plastin 1)
- SRBD1 (S1 RNA binding domain 1)
- CST3 (cystatin C)
- RAB2A (RAB2A, member RAS oncogene family)
- HMGB1 (high mobility group box 1)
- CLDN7 (claudin 7)
- HYOU1 (hypoxia up-regulated 1)
- AGR3 (anterior gradient 3, protein disulphide isomerase family member)
- HDLBP (high density lipoprotein binding protein)
- IFITM3 (interferon induced transmembrane protein 3)
- SCD (stearoyl-CoA desaturase)
- SEC63 (SEC63 protein translocation regulator)
- TASP1 (taspase 1)
- SELENOS (selenoprotein S)
- COG6 (component of oligomeric golgi complex 6)
- PDIA6 (protein disulfide isomerase family A member 6)
- PHF20L1 (PHD finger protein 20 like 1)
- NUCB2 (nucleobindin 2)
- ARCN1 (archain 1 coat protein complex I subunit delta)
- TNFRSF21 (TNF receptor superfamily member 21)
- ANKIB1 (ankyrin repeat and IBR domain containing 1)
- FOXP1 (forkhead box P1)
- P4HB (prolyl 4-hydroxylase subunit beta)
- PRKN (parkin RBR E3 ubiquitin protein ligase)
- TMSB10 (thymosin beta 10)
- S100A6 (S100 calcium binding protein A6)
- ALDOC (aldolase, fructose-bisphosphate C)
- MTDH (metadherin)
- SKAP2 (src kinase associated phosphoprotein 2)
- TUT7 (terminal uridylyl transferase 7)
- GALNT3 (polypeptide N-acetylgalactosaminyltransferase 3)
- COPB2 (coat protein complex I subunit beta 2)
- RPL8 (ribosomal protein L8)
- CUL5 (cullin 5)
- SH3RF1 (SH3 domain containing ring finger 1)
- KDM3A (lysine demethylase 3A)

Gene list: Niclosamide (olamine)_KATO III
Niclosamide (olamine) perturbation in KATO III cell line (Tahoe Therapeutics)
